# alexidine-3699

Organism: Homo sapiens
Source: Harmonizome dataset CMAP Signatures of Differentially Expressed Genes for Small Molecules
Set type: small molecule perturbation
Association: gene-small molecule associations by differential expression of gene following small molecule perturbation
Measurement: gene expression by microarray

Increased expression (99):
- OR1F1 (olfactory receptor family 1 subfamily F member 1)
- SIX3 (SIX homeobox 3)
- TSC22D3 (TSC22 domain family member 3)
- CYSLTR2 (cysteinyl leukotriene receptor 2)
- LILRB2 (leukocyte immunoglobulin like receptor B2)
- DUSP1 (dual specificity phosphatase 1)
- BTF3P11 (basic transcription factor 3 pseudogene 11)
- PCDHGA10 (protocadherin gamma subfamily A, 10)
- CHAC1 (ChaC glutathione specific gamma-glutamylcyclotransferase 1)
- PMAIP1 (phorbol-12-myristate-13-acetate-induced protein 1)
- APPBP2 (amyloid beta precursor protein binding protein 2)
- CCDC57 (coiled-coil domain containing 57)
- MT1F (metallothionein 1F)
- ZNF362 (zinc finger protein 362)
- MARS1 (methionyl-tRNA synthetase 1)
- NUPR1 (nuclear protein 1, transcriptional regulator)
- MT1E (metallothionein 1E)
- SLC1A4 (solute carrier family 1 member 4)
- DDIT3 (DNA damage inducible transcript 3)
- CDKN1A (cyclin dependent kinase inhibitor 1A)
- MT1M (metallothionein 1M)
- HSPA6 (heat shock protein family A (Hsp70) member 6)
- PSG4 (pregnancy specific beta-1-glycoprotein 4)
- TNFSF15 (TNF superfamily member 15)
- ABCB6 (ATP binding cassette subfamily B member 6 (LAN blood group))
- CACNA1G (calcium voltage-gated channel subunit alpha1 G)
- HNRNPD (heterogeneous nuclear ribonucleoprotein D)
- S100A12 (S100 calcium binding protein A12)
- KLF6 (KLF transcription factor 6)
- S100P (S100 calcium binding protein P)
- ARNT2 (aryl hydrocarbon receptor nuclear translocator 2)
- EPAS1 (endothelial PAS domain protein 1)
- KDM7A (lysine demethylase 7A)
- DDIT4 (DNA damage inducible transcript 4)
- MEF2D (myocyte enhancer factor 2D)
- SDHB (succinate dehydrogenase complex iron sulfur subunit B)
- SV2C (synaptic vesicle glycoprotein 2C)
- ZNF518A (zinc finger protein 518A)
- ACKR5 (atypical chemokine receptor 5)
- LYRM9 (LYR motif containing 9)
- CBS (cystathionine beta-synthase)
- OVOL1 (ovo like transcriptional repressor 1)
- ATF3 (activating transcription factor 3)
- DMBT1 (deleted in malignant brain tumors 1)
- MT1HL1 (metallothionein 1H like 1)
- SLC45A2 (solute carrier family 45 member 2)
- MC2R (melanocortin 2 receptor)
- BMP2 (bone morphogenetic protein 2)
- FRMD4B (FERM domain containing 4B)
- SLC7A11 (solute carrier family 7 member 11)
- ANXA10 (annexin A10)
- IL6 (interleukin 6)
- CPEB3 (cytoplasmic polyadenylation element binding protein 3)
- PCK2 (phosphoenolpyruvate carboxykinase 2, mitochondrial)
- KRT34 (keratin 34)
- STC2 (stanniocalcin 2)
- MT1X (metallothionein 1X)
- GK3 (glycerol kinase 3)
- CYP1B1 (cytochrome P450 family 1 subfamily B member 1)
- SLC30A1 (solute carrier family 30 member 1)
- AQP3 (aquaporin 3 (Gill blood group))
- KRT17 (keratin 17)
- SCAND2P (SCAN domain containing 2 pseudogene)
- SCD (stearoyl-CoA desaturase)
- RAB6A (RAB6A, member RAS oncogene family)
- ASNS (asparagine synthetase (glutamine-hydrolyzing))
- TSPY1 (testis specific protein Y-linked 1)
- MT1H (metallothionein 1H)
- CD55 (CD55 molecule (Cromer blood group))
- THBD (thrombomodulin)
- SAMD4A (sterile alpha motif domain containing 4A)
- IL33R (interleukin 33 receptor)
- CTH (cystathionine gamma-lyase)
- GAP43 (growth associated protein 43)
- MYF5 (myogenic factor 5)
- KCNK10 (potassium two pore domain channel subfamily K member 10)
- MT1G (metallothionein 1G)
- TRIB3 (tribbles pseudokinase 3)
- TMEM63A (transmembrane protein 63A)
- UNC13A (unc-13 homolog A)
- ENTPD5 (ectonucleoside triphosphate diphosphohydrolase 5)
- SLC5A2 (solute carrier family 5 member 2)
- IL24 (interleukin 24)
- GK (glycerol kinase)
- VPS50 (VPS50 subunit of EARP/GARPII complex)
- TAPBPL (TAP binding protein like)
- ALDH1L1 (aldehyde dehydrogenase 1 family member L1)
- ZCCHC14 (zinc finger CCHC-type containing 14)
- JPH3 (junctophilin 3)
- CXCL2 (C-X-C motif chemokine ligand 2)
- IL11 (interleukin 11)
- SH2D3A (SH2 domain containing 3A)
- CAMSAP1 (calmodulin regulated spectrin associated protein 1)
- KRT16 (keratin 16)
- PIM1 (Pim-1 proto-oncogene, serine/threonine kinase)
- SPINK5 (serine peptidase inhibitor Kazal type 5)
- FNDC4 (fibronectin type III domain containing 4)
- PTGS2 (prostaglandin-endoperoxide synthase 2)
- RUNX1 (RUNX family transcription factor 1)

Decreased expression (99):
CPA4, ZNF175, BAG4, RWDD3, SLC27A3, HOXA1, MMP9, GALNT14, BAHCC1, BAG3, HOOK1, STAG3L4, RRS1, PEX26, SIRT6, PC, TUT7, SAYSD1, SMPD2, ZCCHC2, SLC36A1, USB1, IGFLR1, INHBB, CORO1A,
IFIT1, STARD3, TENT5A, IL17RA, ATAD5, LMNB1, SLITRK5, BTBD8, NPY1R, PCBP4, ERN2, NPFFR1, HERC6, GTF2A1, KCNS1, LINS1, RNF122, PRPH, E2F8, MPI, RTL10, SPRY1, CAPN15, FBXO5, ZNF350,
F2R, TTF2, TBL1XR1, ACYP1, PRR15L, IL17RB, CDH7, KIAA1549L, TIMM9, PARPBP, APOBEC3B, GCNT2, NISCH, PCOLCE, GABBR1, GEMIN6, VASH2, PLEKHG6, FBXL7, CNNM1, ADGRF1, PLK2, CARD8, CEP295, TIPIN,
PCF11, CTSF, DNA2, ASAP1-IT1, GDPD3, PLPPR4, CDT1, ADAP2, SCRN3, MAGEH1, GPR19, TFCP2L1, FHOD1, ITGA10, RHOBTB2, RAB25, PALMD, RPUSD2, RPA4, TM6SF1, DBR1, RAB3A, POLR1G, RIOX1
